Organism: Homo sapiens
Source: Harmonizome dataset LINCS L1000 CMAP CRISPR Knockout Consensus Signatures
Set type: gene perturbation
Association: gene-gene associations by differential expression of gene A following perturbation of gene B
Measurement: gene expression by L1000 assay

Increased expression (250):
ADIRF, XIC, HSPA1A, FABP4, CXCL13, DHRS2, PEG10, LYN, CD36, ADH1B, EXT1, LTF, POLE2, LMCD1, MXRA7, RRAS2, ZNF395, MYBPC1, PLIN2, ID1, CRYAB, EFHD1, PLAAT3, HSPB8, SERPINA1,
SPR, IFIT3, DYNLL1, TIMM17B, IFIT1, TCIM, IFIT2, PGC, COG7, TNS3, MTCL1, HEY1, DNAJA3, THBS1, PCOLCE2, RIN2, MT1E, AKR1C3, FABP5, BIK, SMAD7, RCAN1, ST3GAL5, MRPS30, CEACAM1,
PNMA2, ACSL1, CCNF, PENK, DKK1, LCP1, BASP1, PLA2G2A, GNAS, TARP, ELF5, HPGD, HMGCS1, GUSBP3, DUSP2, ID4, ALB, AZGP1, ENPP2, GUCY1A1, TSC22D1, RNF128, SPINK1, IFIT5, RAB11FIP1,
JADE3, SLC4A4, GNG11, NOTCH1, PITX3, PON3, H2BC5, TYRP1, SUPV3L1, CRABP1, NPIPB3, SLC5A6, CAVIN3, HACD1, MS4A1, CADM1, SPINK2, STK26, LDB3, SGCE, UQCR11, PLA1A, COX7B, PHLDA1, MAGT1,
TAC1, PDK4, ZBTB20, COX7A2, RGS4, PIP, KCNE4, MMP7, ELAPOR1, SPRY2, PLEKHM1, TSPO, SEMA6A, ANPEP, ABLIM1, DNAJC12, TNFSF10, BCL2A1, TIMM22, RIPOR2, HOXC10, GCH1, GGT1, SPON1, FGF1,
IFI27, CHKA, QDPR, GPER1, KCNJ16, FXYD3, BAMBI, SQLE, FIS1, DNAJC15, SPIB, CCN3, MX2, SAT1, SOX10, SMAD6, SWAP70, AHR, COXFA4, FKBP1B, WASL, DNM1L, ASCL1, MID1, IER5,
MICAL2, SST, LAMC1, CES1, POLR2D, ANK2, MEF2C, IL32, PPP1R16B, IRS2, FTH1, TRIB2, INTS6, STK10, NNMT, RBM34, IFI6, LGALS1, TIPARP, TKTL1, CLU, CARD10, MRPL13, RPS27L, MBL2,
AMACR, ABCB1, DAPK1, GPX1, HERC6, PPIF, IL17RB, RALA, SIGLEC15, PPARG, PLP1, CKS2, PADI2, HSPA6, TNIK, RBM3, HOMER1, MIA, TMEM131L, CHIC2, ZNF652, AKR1C2, TSC22D2, PTEN, SNRPG,
FASTKD5, PCLO, CCNA1, ZNF264, SERPINA3, EIF1AX, CXCL12, GMFB, GPRC5B, COL9A3, CD70, RRAGC, FGF13, PRKCZ, PLAAT4, STAP2, SORBS2, PCSK1N, ATOX1, CTSH, PCK1, TMEM100, ROPN1B, COL2A1, PDZK1,
ZNF593, ANKRD28, NTAQ1, RND3, MPPED2, SLIRP, UXT, ALCAM, SCN3A, RELB, CLDN8, NEDD9, FHL1, HPN, AGTR1, ARPC1B, ARF3, ADIPOQ, DUSP5, NT5C3A, LPXN, APOLD1, TPST2, OASL, RSAD2

Decreased expression (249):
RPS4Y1, EIF1AY, SELENOP, NELL2, HLA-DQA1, S100A7, KDM5D, S100A9, PI3, CHAC1, CD99, CEACAM5, S100A8, CNPY3, HLA-DPA1, TADA2A, SELENBP1, SPRR1B, COL18A1, RAB25, KRT1, LYZ, AQP3, GAPDH, JUP,
CEACAM6, CAST, CLTB, SPRR1A, PLAU, LCN2, PSAT1, DDX3Y, MELK, MMP10, GBP1, SLC39A8, HCRT, NID1, HOXB7, RARRES1, KRT6A, KRT15, TMEM45A, UCP2, GNAO1, CTSZ, ANXA1, MAN2A1, CXCL9,
CIAO3, ELP1, KLHDC2, CBS, SERPINB9, MMP12, UGT2B17, SFN, ST6GAL1, TBC1D9B, CAMK2N1, HOXB6, USP7, SCNN1A, SERPINB3, DENND2D, A2M, CXCL8, COL1A2, STC1, DHRS3, PGD, PRDX2, C1QB, BAG3,
CAV1, DSG1, FBXO21, GAS6, LEF1, KRT6B, SPRR2B, MACF1, NBPF10, G0S2, TWSG1, PERP, PXDN, WLS, HOXB2, AARS1, GBP2, PFKL, HNRNPA3, DPM3, FOXF1, TACSTD2, EIF5B, POU4F1, IGFBP5,
PKP1, KYNU, ETS2, RGS5, WDR7, BCLAF1, SLC4A1, NT5DC2, ERBB2, HS2ST1, AGPAT1, CPOX, IGFBP1, LY6D, SPINK5, TMSB15A, NMU, AKR1B10, ELANE, FLOT1, VSNL1, PRAME, CD209, DNMT1, GYPC,
FOCAD, LYPD3, KRT16, NREP, USP9Y, MCOLN1, CALML3, CFH, PTK2, SERINC5, GNE, LTB, IFITM3, PTGS1, SLC7A1, SUN1, TNC, HNRNPA0, KLF3, HSPA13, HBD, SERPING1, HCLS1, ELAVL1, VPS52,
IVNS1ABP, TMPRSS4, RARRES2, NT5E, LORICRIN, BLNK, RGCC, PTPN2, RNASE6, INAVA, MEIS1, ITGA4, CDSN, MS4A6A, RHCG, SNX13, DEGS1, IARS1, SPG11, NTS, CCL13, IMMT, PNN, BAG6, TTC3,
ZBED1, ADAT1, HIPK1, CAV2, HMGA1, BLVRB, CSNK2B, RREB1, KLF1, CRISP3, GALC, ACVR1B, MUC5B, ABITRAM, ASNS, COXFA4L2, TBC1D31, SHC1, PSIP1, MTA1, RNASET2, BRD4, CYTIP, MAPK14, STX4,
SUMO3, DPP8, KAT2B, HCP5, MUC4, GALNT12, WFDC2, SORBS3, ZNF204P, ZNF266, TFF3, COL6A1, PRPF8, ZNF274, TFAP2C, ANKRD11, SNRNP200, FRYL, HLA-G, CORO1A, CD40, MUC16, CA2, SYT17, KANK2,
C1QA, PRPF3, NARF, CYP26A1, ATP1A1, MNDA, BAX, VLDLR, KIT, RHOA, CEP68, MYH10, OPN3, CDA, SRSF4, CDC5L, DEK, SERPINB1, C2, CSGALNACT1, CLEC4A, CPS1, UBE2H, TTTY15

Gene set: PPARD
peroxisome proliferator-activated receptor delta. This gene encodes a member of the peroxisome proliferator-activated receptor (PPAR) family. PPARs are nuclear hormone receptors that bind peroxisome proliferators and control the size and number of peroxisomes produced by cells. PPARs mediate a variety of biological processes, and may be involved in the development of several chronic diseases, including diabetes, obesity, atherosclerosis, and cancer. This protein is a potent inhibitor of ligand-induced transcription activity of PPAR alpha and PPAR gamma. It may function as an integrator of transcription repression and nuclear receptor signaling. The expression of this gene is found to be elevated in colorectal cancer cells. The elevated expression can be repressed by adenomatosis polyposis coli (APC), a tumor suppressor protein related to APC/beta-catenin signaling pathway. Knockout studies in mice suggested the role of this protein in myelination of the corpus callosum, lipid metabolism, and epidermal cell proliferation. Alternate splicing results in multiple transcript variants. [provided by RefSeq, Jan 2010] (NCBI Entrez Gene Database, 5467)
Link: https://ncbi.nlm.nih.gov/gene/5467
